# Astrocyte-specific Genes PMID15155908

Organism: Homo sapiens
Source: Enrichr library HDSigDB Human 2021
Set type: gene signatures collected for Huntington's disease research
Resource: https://www.hdinhd.org/

Genes (29):
- ALDOC (aldolase, fructose-bisphosphate C)
- APOE (apolipoprotein E)
- AQP4 (aquaporin 4)
- BCAN (brevican)
- CD81 (CD81 molecule)
- CLU (clusterin)
- CSRP1 (cysteine and glycine rich protein 1)
- CST3 (cystatin C)
- DAG1 (dystroglycan 1)
- DBI (diazepam binding inhibitor, acyl-CoA binding protein)
- FABP5 (fatty acid binding protein 5)
- FABP5P3 (fatty acid binding protein 5 pseudogene 3)
- GFAP (glial fibrillary acidic protein)
- GJA1 (gap junction protein alpha 1)
- GSN (gelsolin)
- GSTM1 (glutathione S-transferase mu 1)
- GSTM2 (glutathione S-transferase mu 2)
- GSTM5 (glutathione S-transferase mu 5)
- ID3 (inhibitor of DNA binding 3)
- LAP3 (leucine aminopeptidase 3)
- NDRG2 (NDRG family member 2)
- PEA15 (proliferation and apoptosis adaptor protein 15)
- PLA2G7 (phospholipase A2 group VII)
- PRDX6 (peroxiredoxin 6)
- PYGB (glycogen phosphorylase B)
- SCD (stearoyl-CoA desaturase)
- SPARCL1 (SPARC like 1)
- THRSP (thyroid hormone responsive)
- VCAM1 (vascular cell adhesion molecule 1)

Study: PMID:15155908
